Set: ERK5-IN-2_LS 180
Species: Homo sapiens
Database: Harmonizome dataset Tahoe Therapeutics Tahoe 100M Perturbation Atlas
Description: ERK5-IN-2 perturbation in LS 180 cell line (Tahoe Therapeutics)
Set type: drug perturbation
Association: gene-drug perturbation associations by differential expression of gene following drug perturbation
Measurement: gene expression by RNA-seq

Increased expression (100):
- HSP90B1 (heat shock protein 90 beta family member 1)
- EEF2 (eukaryotic translation elongation factor 2)
- HSPA5 (heat shock protein family A (Hsp70) member 5)
- HSP90AB1 (heat shock protein 90 alpha family class B member 1)
- FTH1 (ferritin heavy chain 1)
- SPTBN1 (spectrin beta, non-erythrocytic 1)
- FAT1 (FAT atypical cadherin 1)
- LDHA (lactate dehydrogenase A)
- CALR (calreticulin)
- SLC12A2 (solute carrier family 12 member 2)
- DSPP (dentin sialophosphoprotein)
- EREG (epiregulin)
- HSPA8 (heat shock protein family A (Hsp70) member 8)
- PPP1R15A (protein phosphatase 1 regulatory subunit 15A)
- GFPT1 (glutamine--fructose-6-phosphate transaminase 1)
- LMO7 (LIM domain 7)
- GOLGA4 (golgin A4)
- HSP90AA1 (heat shock protein 90 alpha family class A member 1)
- VEGFA (vascular endothelial growth factor A)
- KLF5 (KLF transcription factor 5)
- RPL13A (ribosomal protein L13a)
- PDIA4 (protein disulfide isomerase family A member 4)
- EPS8 (EGFR pathway substrate 8, signaling adaptor)
- HDLBP (high density lipoprotein binding protein)
- PDZD8 (PDZ domain containing 8)
- CNOT1 (CCR4-NOT transcription complex subunit 1)
- DNAJC3 (DnaJ heat shock protein family (Hsp40) member C3)
- RPS3 (ribosomal protein S3)
- EIF3A (eukaryotic translation initiation factor 3 subunit A)
- MDM2 (MDM2 proto-oncogene)
- PGK1 (phosphoglycerate kinase 1)
- EXT1 (exostosin glycosyltransferase 1)
- GOLGB1 (golgin B1)
- MBNL2 (muscleblind like splicing regulator 2)
- NPM1 (nucleophosmin 1)
- BRD2 (bromodomain containing 2)
- CEMIP2 (cell migration inducing hyaluronidase 2)
- NEBL (nebulette)
- EIF1 (eukaryotic translation initiation factor 1)
- PHF3 (PHD finger protein 3)
- GAPDH (glyceraldehyde-3-phosphate dehydrogenase)
- OGA (O-GlcNAcase)
- FTL (ferritin light chain)
- SEL1L (SEL1L adaptor subunit of SYVN1 ubiquitin ligase)
- UBR4 (ubiquitin protein ligase E3 component n-recognin 4)
- RPL26 (ribosomal protein L26)
- SRRM2 (serine/arginine repetitive matrix 2)
- TPM3 (tropomyosin 3)
- PCBP2 (poly(rC) binding protein 2)
- ASPH (aspartate beta-hydroxylase)
- IFIT2 (interferon induced protein with tetratricopeptide repeats 2)
- SMARCA5 (SNF2 related chromatin remodeling ATPase 5)
- DYNC1H1 (dynein cytoplasmic 1 heavy chain 1)
- EEF1G (eukaryotic translation elongation factor 1 gamma)
- ATP2B1 (ATPase plasma membrane Ca2+ transporting 1)
- SF3B1 (splicing factor 3b subunit 1)
- HIVEP2 (HIVEP zinc finger 2)
- KDM3A (lysine demethylase 3A)
- SUPT5H (SPT5 homolog, DSIF elongation factor subunit)
- RSRC2 (arginine and serine rich coiled-coil 2)
- AFF1 (ALF transcription elongation factor 1)
- APP (amyloid beta precursor protein)
- TGFBR2 (transforming growth factor beta receptor 2)
- DSCAM (DS cell adhesion molecule)
- EEF1A1 (eukaryotic translation elongation factor 1 alpha 1)
- EIF3H (eukaryotic translation initiation factor 3 subunit H)
- TMED2 (transmembrane p24 trafficking protein 2)
- RPS12 (ribosomal protein S12)
- SOX9 (SRY-box transcription factor 9)
- EIF4B (eukaryotic translation initiation factor 4B)
- ARL15 (ARF like GTPase 15)
- TNFRSF10B (TNF receptor superfamily member 10b)
- CALM1 (calmodulin 1)
- IARS1 (isoleucyl-tRNA synthetase 1)
- MYL6 (myosin light chain 6)
- UBR3 (ubiquitin protein ligase E3 component n-recognin 3)
- RNF145 (ring finger protein 145)
- MUC13 (mucin 13, cell surface associated)
- PRRC2C (proline rich coiled-coil 2C)
- HUWE1 (HECT, UBA and WWE domain containing E3 ubiquitin protein ligase 1)
- CDH17 (cadherin 17)
- CSNK1A1 (casein kinase 1 alpha 1)
- CANX (calnexin)
- SQSTM1 (sequestosome 1)
- OGT (O-linked N-acetylglucosamine (GlcNAc) transferase)
- SCARB2 (scavenger receptor class B member 2)
- ERRFI1 (ERBB receptor feedback inhibitor 1)
- LURAP1L (leucine rich adaptor protein 1 like)
- ZC3H11A (zinc finger CCCH-type containing 11A)
- SETD2 (SET domain containing 2, histone lysine methyltransferase)
- GADD45A (growth arrest and DNA damage inducible alpha)
- JAK1 (Janus kinase 1)
- SPTAN1 (spectrin alpha, non-erythrocytic 1)
- GSK3B (glycogen synthase kinase 3 beta)
- SNRNP200 (small nuclear ribonucleoprotein U5 subunit 200)
- RPS18 (ribosomal protein S18)
- ZC3HAV1 (zinc finger CCCH-type containing, antiviral 1)
- RPL29 (ribosomal protein L29)
- GAREM1 (GRB2 associated regulator of MAPK1 subtype 1)
- RPL3 (ribosomal protein L3)

Decreased expression (100):
- NPSR1 (neuropeptide S receptor 1)
- TMSB10 (thymosin beta 10)
- PTMA (prothymosin alpha)
- MUC6 (mucin 6, oligomeric mucus/gel-forming (gene/pseudogene))
- MUC5AC (mucin 5AC, oligomeric mucus/gel-forming)
- NALF1 (NALCN channel auxiliary factor 1)
- GREB1L (GREB1 like retinoic acid receptor coactivator)
- ATP1B1 (ATPase Na+/K+ transporting subunit beta 1)
- RPS6 (ribosomal protein S6)
- S100A6 (S100 calcium binding protein A6)
- GRIN2B (glutamate ionotropic receptor NMDA type subunit 2B)
- ITGA6 (integrin subunit alpha 6)
- CD55 (CD55 molecule (Cromer blood group))
- RPL35A (ribosomal protein L35a)
- FLNB (filamin B)
- AGAP1 (ArfGAP with GTPase domain, ankyrin repeat and PH domain 1)
- ANTXR2 (ANTXR cell adhesion molecule 2)
- ALCAM (activated leukocyte cell adhesion molecule)
- PPARG (peroxisome proliferator activated receptor gamma)
- BCAT1 (branched chain amino acid transaminase 1)
- GMDS (GDP-mannose 4,6-dehydratase)
- RNF217 (ring finger protein 217)
- CALB1 (calbindin 1)
- SAMD5 (sterile alpha motif domain containing 5)
- TFF3 (trefoil factor 3)
- POTEF (POTE ankyrin domain family member F)
- TNS4 (tensin 4)
- S100A9 (S100 calcium binding protein A9)
- GPHN (gephyrin)
- SOX4 (SRY-box transcription factor 4)
- SLC35F3 (solute carrier family 35 member F3)
- TFF1 (trefoil factor 1)
- AHNAK (AHNAK nucleoprotein)
- PITPNC1 (phosphatidylinositol transfer protein cytoplasmic 1)
- RPL34 (ribosomal protein L34)
- RPS21 (ribosomal protein S21)
- ACTG1 (actin gamma 1)
- MAML2 (mastermind like transcriptional coactivator 2)
- HMGA1 (high mobility group AT-hook 1)
- TPM4 (tropomyosin 4)
- FERMT1 (FERM domain containing kindlin 1)
- YWHAZ (tyrosine 3-monooxygenase/tryptophan 5-monooxygenase activation protein zeta)
- DIAPH2 (diaphanous related formin 2)
- FHIT (fragile histidine triad diadenosine triphosphatase)
- RIN2 (Ras and Rab interactor 2)
- FOSL1 (FOS like 1, AP-1 transcription factor subunit)
- PSD3 (pleckstrin and Sec7 domain containing 3)
- FUT8 (fucosyltransferase 8)
- PDE4D (phosphodiesterase 4D)
- MUC5B (mucin 5B, oligomeric mucus/gel-forming)
- SH3D19 (SH3 domain containing 19)
- PRSS3 (serine protease 3)
- IMMP2L (inner mitochondrial membrane peptidase subunit 2)
- PHLDA1 (pleckstrin homology like domain family A member 1)
- EEPD1 (endonuclease/exonuclease/phosphatase family domain containing 1)
- ESYT2 (extended synaptotagmin 2)
- ABHD2 (abhydrolase domain containing 2, acylglycerol lipase)
- PTPRR (protein tyrosine phosphatase receptor type R)
- LSAMP (limbic system associated membrane protein)
- MAML3 (mastermind like transcriptional coactivator 3)
- HSPD1 (heat shock protein family D (Hsp60) member 1)
- KLK10 (kallikrein related peptidase 10)
- CCSER1 (coiled-coil serine rich protein 1)
- APBB2 (amyloid beta precursor protein binding family B member 2)
- EHBP1 (EH domain binding protein 1)
- MGAT5 (alpha-1,6-mannosylglycoprotein 6-beta-N-acetylglucosaminyltransferase)
- FRMD5 (FERM domain containing 5)
- MUC17 (mucin 17, cell surface associated)
- MT2A (metallothionein 2A)
- SBF2 (SET binding factor 2)
- SMYD3 (SET and MYND domain containing 3)
- GPRC5A (G protein-coupled receptor class C group 5 member A)
- GTF2IRD1 (GTF2I repeat domain containing 1)
- CCND1 (cyclin D1)
- ST3GAL1 (ST3 beta-galactoside alpha-2,3-sialyltransferase 1)
- BAIAP2L1 (BAR/IMD domain containing adaptor protein 2 like 1)
- GCC2 (GRIP and coiled-coil domain containing 2)
- SMARCC1 (SWI/SNF related BAF chromatin remodeling complex subunit C1)
- MYO1E (myosin IE)
- RREB1 (ras responsive element binding protein 1)
- PATJ (PATJ crumbs cell polarity complex component)
- HMGB1 (high mobility group box 1)
- RPS19 (ribosomal protein S19)
- ITGB4 (integrin subunit beta 4)
- LRCH1 (leucine rich repeats and calponin homology domain containing 1)
- PABPC1 (poly(A) binding protein cytoplasmic 1)
- SERPINE2 (serpin family E member 2)
- UBE2R2 (ubiquitin conjugating enzyme E2 R2)
- LIMS1 (LIM zinc finger domain containing 1)
- RAD51B (RAD51 paralog B)
- PFN1 (profilin 1)
- ACTN4 (actinin alpha 4)
- KPNB1 (karyopherin subunit beta 1)
- GBE1 (1,4-alpha-glucan branching enzyme 1)
- ARHGAP6 (Rho GTPase activating protein 6)
- ITPR2 (inositol 1,4,5-trisphosphate receptor type 2)
- S100A10 (S100 calcium binding protein A10)
- ONECUT3 (one cut homeobox 3)
- NDRG1 (N-myc downstream regulated 1)
- IER3 (immediate early response 3)
